# Interactome Functionally Cooperate Drive GSE117407 1

Organism: Homo sapiens
Source: Enrichr library RNAseq Automatic GEO Signatures Human
Set type: genes differentially expressed between conditions of a GEO RNA-seq study

Up-regulated or higher (250):
ABHD2, AC240274.1, ACTA2, ACYP2, ADAMTSL1, AFAP1L2, AGPAT4, AHNAK2, AIFM2, AJAP1, ALPK2, APBB2, APOBEC3F, APOLD1, ARHGAP24, ARHGAP9, ARSD, AS3MT, ASIC5, ATOSB, ATP2B4, ATP6V0A4, ATXN1, B3GNT9, B4GALT1,
BBOX1, BCAS3, BDNF, BHLHE40, C1orf198, C1orf54, C1R, C1RL, CACNA1C, CAPZB, CARD6, CCDC149, CCDC80, CCDC92, CCN1, CCN2, CD63, CD99, CDKN2C, CEMIP, CFAP299, CHAC1, CITED2, CMAHP, COL3A1,
COL4A1, COL5A2, COL6A3, COL8A1, COPA, COPZ2, CRIM1, CRYL1, CSRNP2, CTSB, CTSF, CTSO, CYP26B1, CYP4F11, CYS1, DACH1, DGKI, DHRS12, DIP2C, DKK3, DLX4, DNAAF9, DUSP1, DYNC1I1, DYSF,
ECM1, EDIL3, EHBP1L1, ENC1, EPAS1, EPG5, F2RL2, FAM114A1, FAM131B, FBN1, FBXL7, FGF1, FGGY, FHOD3, FICD, FKBP9, FLI1, FN1, FNDC3B, FRMD4A, GALNT10, GARIN1B, GDF6, GLIPR2, GPNMB,
H6PD, HES1, HGSNAT, HHAT, HLCS, HOATZ, HOXC6, HSD17B6, HSPB7, IFNWP19, IGFBP5, IL1R1, IL6, INAVA, INHBA, IQGAP3, IRF6, IRF9, ITGB3, JDP2, KANK4, KCTD10, KIF13B, KLF2, LARP6,
LATS2, LMCD1, LMOD1, LOXL1, LTBP1, LTBP2, LYRM9, MAGED2, MAN2B2, MAP3K7CL, MAP6, MAPK10, MATN3, MEAK7, MICAL2, MMP19, MR1, MSN, MSRB2, MSRB3, MXRA7, MYADM, MYCT1, MYLK, MYO1D,
MYO1E, NBPF1, NEDD9, NHSL1, NID2, NMNAT2, NNMT, NPNT, NTAN1, OPTN, P4HA2, PAPPA2, PAPSS2, PARP3, PBLD, PCDH10, PCDHB14, PCDHB2, PCDHB6, PCDHGB7, PCK2, PDCD1LG2, PEX39, PLAAT4, PLAU,
POLD4, POPDC2, PPARA, PRICKLE1, PSG4, PTPRE, PTPRH, PTTG1IP, PXDC1, RAB3D, RAG1, RIPK1, RIPOR2, RP11-443P15.2, RSPH3, SCG2, SCN8A, SDC4, SEMA4F, SEPTIN4, SERPINB1, SERPINE1, SERPING1, SGPL1, SLC1A4,
SLC22A3, SLC2A10, SLC2A3, SLC44A2, SLC4A8, SLCO2A1, SLFN5, SLIT3, SORBS2, SPANXB1, SPARC, STING1, SUMF2, SYNC, SYNGR3, SYTL3, TENM2, TGFB2, TGFBI, TGM2, THBS1, THSD1, THSD4, TIAM2, TIMP2,
TK2, TLCD2, TNC, TPM1, TRIM6, TSC22D3, TSHZ3, TTLL1, TUBA1A, TUFT1, ULBP2, VAMP8, VASN, VEGFC, WBP1L, WI2-1896O14.1, WIPI1, WSB2, YPEL5, ZFAND3, ZFP36, ZFYVE1, ZIC4, ZNF699, ZNF750

Down-regulated or lower (250):
AACSP1, AC083899.3, ADGRA3, AFG3L2, AIF1L, AIRIM, AK2, AK4P3, AL135787.1, ANAPC1, ATP5F1B, ATP5MC3, B3GALT1, BCCIP, BLMH, BMP2, BMP6, BP-21264C1.1, BRI3BP, BZW2, C11orf98, C1QBP, CCDC38, CCNE1, CCT2,
CDC6, CENPV, CHCHD4, CHKA, CKMT1A, CNBP, COL21A1, COQ3, CSNK2A1, CT83, CTB-52I2.4, CTSC, CUTC, CYB5D1, DCAF1, DCAF4L1, DDX55, DEPTOR, DHX33, DIS3L, DMKN, DNAJC12, DNAJC8, DPH5, DRG1,
DUXAP9, EIF2B3, EIF4A3, EPB41L4B, EXOSC7, FABP5, FABP5P7, FAN1, FASTKD3, FDFT1, GAGE12J, GALNT18, GART, GATC, GCSHP5, GEMIN5, GJB7, GLA, GNL3, GNPDA1, GPR63, GRB14, GRPEL1, GTF2H2C, GTF3C4,
GTPBP4, HEATR1, HNRNPAB, HNRNPC, HSD17B7, HSP90AB1, HSPA14, HSPE1, ILF2, IMP3, INTS10, JTB, KARS1, KDM1A, LIAS, LRPPRC, LSM6, MAGEA1, MAPKAPK5, MARS2, MC4R, MCM10, MCM4, MCPH1, MDN1,
METTL16, MINAR1, MIPEP, MIX23, MRPL30, MRPL32, MRPL36, MRPL44, MRPL45, MRPL46, MRPS15, MRPS17, MRPS23, MRPS24, MRPS27, MRPS7, MRRF, MSH6, MTARC1, MTRR, MTURN, MYB, NAP1L4, NARS2, NASP,
NCBP2AS2, NDUFAF2, NDUFAF4, NDUFAF5, NGDN, NIP7, NOA1, NOL10, NOL4, NOL9, NOLC1, NPTX1, NUFIP1, NUP155, NUP160, NUP205, ODC1, PA2G4, PARL, PCDHB5, PCNA, PDCD2, PDCD2L, PDE3B, PDZRN3,
PHF5A, PHKA1, PINX1, PNO1, PNPT1, POFUT3, POLE3, POLR1B, POLR1C, POLR1E, POLR3K, PPA1, PPFIBP2, PPIH, PPP2R2C, PRKX, PRMT5, PSMG1, PSPC1, QTRT2, RAB38, RBM28, RP11-232D9.2, RP11-241F15.1, RP11-347H15.5,
RP11-423H2.1, RP11-449H3.3, RP11-61N20.3, RPL7L1, RPUSD4, RRP1B, RSL1D1, SAMM50, SDHB, SF3A3, SGPP2, SKP2, SLC11A2, SLC16A10, SLC18A2, SLC18B1, SLC19A3, SLC1A3, SLC25A17, SLC25A33, SLC27A2, SLC7A2, SLIRP, SNRNP40, SNRPD3,
SNX18P26, SNX18P3, SORD, SRPRB, SRRD, SS18L2, STARD7, SUPV3L1, TARBP1, TFB1M, TFRC, TGS1, THEM4, TIMCC, TIMM21, TIPIN, TMEM70, TMEM97, TMX2, TOMM6, TPH1, TRIT1, TSEN2, TSFM, TSR1,
UMPS, UQCC1, UQCRFS1, UTP14A, UTP15, UTP18, UTP20, VAT1L, VDAC1, WASF3, WDCP, WDR12, WDR3, XRCC6, YARS2, YTHDF2, ZNF124, ZNF232, ZNF286B, ZNF483, ZNF551, ZNF57, ZNF589, ZNF620, ZSCAN12

Study: GSE117407
